# Mir-204 Profiles Primary Chondrocytes GSE126846 1

Organism: Mus musculus
Source: Enrichr library RNAseq Automatic GEO Signatures Mouse
Set type: genes differentially expressed between conditions of a GEO RNA-seq study

Up-regulated or higher (250):
Tap1 Cox6b2 Lrrc27 Apobec1 Cks1b Tnfaip8l3 Chst1 Sparcl1 Cda Adcy4 Srcin1 Pof1b Cavin3 Abat Rspo1 Stx2 Pald1 Slc27a1 P2ry1 Insig1 Tpm2 St6galnac2 Cst6 Cfap43 Eme1
Mcfd2 Klhl30 Zdhhc24 Dsg2 Ctsw Ecrg4 Tuft1 Cd68 Dhcr24 Kctd5 Cxcl16 Phyhd1 Zwint AU040320 Itga3 Gper1 Themis3 Slc25a48 Stxbp2 Poln Akr1b10 Plac9 Slc25a16 Acsl3 Cd274
Pygb Mxra7 Ccdc136 Plek2 Pcdhac2 Rangap1 Mroh7 St14 Pcbp4 Tgfb3 Plekhb2 Cpt1c Tmem51 Fundc2 Osbpl5 Lpin3 Trnp1 Nudt14 Dcst2 Cryab Lamc2 Actg2 Dcaf7 Wnt10a Lin9
Wdr6 Mctp2 Morn4 Mtmr7 Sesn1 Ptk2b Galnt7 Tnfrsf10b Gsta1 Wdr35 Sh2d5 Tagln Sh3tc1 Slc12a8 Stim2 Endod1 Lrp2bp Ifi27l2a Otud1 Serpina12 Bloc1s2 Thrsp Dennd2c Tmem213 Cfap20dc
Natd1 Bmp15 Cln3 Tspan9 Flt1 Jph2 Nipa2 Chid1 Gjc1 Hdgfl3 Leprot Plekhg6 Myl6 Rab17 Cdhr1 Tnrc6a Slc39a12 Vwa7 Tbc1d2 Bpifb4 Cers4 Dtna Pear1 Apol7a Spint2
Rnf114 Svop Mbd2 Rtl5 Elovl4 Hpn Pcyt2 Gpr174 Ptgs1 Speg Psrc1 Kif17 Rapsn Arc Ptgds Eaf1 Gamt Pxylp1 Eef1a2 Nek8 Crebl2 Atg16l1 Perp Camsap3 Tent5b
Fdft1 Epha1 Ripor3 Trak1 D030056L22Rik Myo7a Tuba1b Plin4 Lcp1 Lpar2 Itga5 Zdhhc7 Eogt 1500011B03Rik Slc19a2 Trim29 Klhl26 Lipg Hmgb2 Wbp1 Cds2 S100pbp Kndc1 Ly6e Tmem132b
Pla2g5 S100a1 Nxt2 Gprc5a Hspb2 Yaf2 Arsg Acta2 Atrnl1 Pfn2 Pcyt1b Lpcat2 Yeats4 Ky Adgrl1 Golm1 Vps37b Ass1 Atg12 Jakmip2 Dnajc16 Nhsl3 Mov10 Tmem37 Pkp3
Sec14l2 Frk F11r Mcpt8 Enpp1 Gprasp1 Plpp2 Abcg1 Aph1b Ccdc69 Ucp2 Spata31f1c Mtm1 Stab2 Nacc2 Rassf7 Tef Oas1c Inpp5d Tmem132c Rgs10 Strn4 Depdc1b Dcbld2 Cbr2
Tyro3 Fetub Fam131a Cand2 Cnksr1 Tjp2 Ptpn3 Ctc1 Uhmk1 Slc35e4 Prps2 Ccdc74a Fkbp1b Ddias Rev1 Tbc1d8 Dbp Plb1 Gmnn Vwa1 Sorl1 Bcl2l1 Jade1 Hopx Rtca

Down-regulated or lower (250):
0610030E20Rik, 5730455P16Rik, Aamp, Abcb10, Adck2, Adprm, Ago1, Ak4, Akap1, Alg10, Alpl, Ankfy1, Ankrd13a, Ankrd42, Ankrd44, Ap1s1, Ap1s3, Ap2a2, Arap2, Arcn1, Arl8b, Atf6, Atg9a, Atp8b2, Atxn2,
Aup1, Bbs4, BC005537, Bcap31, Bcl2l2, Bcl9, Borcs6, Bpnt2, Brd3, C9orf72, Ccdc117, Ccdc25, Ccdc91, Ccnt1, Cep120, Cep85l, Chp1, Clcn4, Cldn2, Cmtm6, Col22a1, Col5a1, Col6a1, Comt, Cox5a,
Cpox, Crat, Crkl, Csnk2a1-ps3, Cspp1, Cyb5b, Cyp20a1, Dcaf5, Dcun1d3, Ddi2, Ddx25, Dennd4b, Dera, Dlat, Dlg5, Dmtf1, Dnaaf9, Dnajc14, Dtwd2, Dvl3, Eef1e1, Efemp2, Eif4ebp2, Entpd5, Epop,
Evc2, Faah, Faap20, Fam120c, Fam13c, Fam168b, Fam8a1, Farp1, Fgfr3-ps, Fhip2a, Foxc1, Foxj2, Frs2, Fubp3, Fut4, Gfm1, Gga3, Gm14292, Gmcl1, Gmpr2, Gpatch11, Gpr107, Gucd1, Hecw2, Cpd,
Hook3, Hspg2, Hycc1, Igf2r, Ipo8, Itm2a, Jarid2, Kctd18, Kdm6b, Klf2, Klhl21, Klhl28, Ktn1, Lats2, LHFP, Lrp3, Lrrc59, M6pr, Maco1, Mafk, Map3k3, Mapk8, Mapre2, Marchf3, Mettl22,
Mfap3, Mfsd1, Mims1, Mkrn1, Mlec, Mllt3, Mmab, Mmgt1, Mrpl52, Mrps34, Msantd4, Mtif2, Mtmr6, Mtrfr, Myo1c, N4bp2, Nagpa, Ndufb9, Nfat5, Nfatc3, Nova1, Nphp3, Nr3c1, Nrbf2, Nsun3,
Nuak1, Nudt9, Ogg1, P4hb, Pcdh17, Pcgf3, Pcp4l1, Pcsk5, Pcyox1l, Pdcd11, Pde12, Pde3a, Penk, Pex7, Pigv, Plekhg1, Polr3d, Prdm2, Ptprd, Rab10, Rab22a, Rad23b, Ralgapa2, Rbl2, Rbsn,
Rer1, Rhot1, Rnf138, Rnf149, Rnf170, Rnf24, Rnft1, Rps6ka5, Runx2, Sc5d, Sdsl, Sel1l, Senp3, Sephs2, Serinc3, Serpinf1, Sh3glb1, Shc1, Ski, Slc17a5, Slc35d1, Slc35d2, Slc35f5, Slc37a3, Slc37a4,
Slc38a7, Slc39a11, Slc43a1, Slc49a4, Smap1, Smg5, Smim13, Snrnp27, Snx13, Socs7, Sox11, Sprtn, Spryd4, Spryd7, Ssr3, Ssrp1, St7, Stambp, Syap1, Taf5, Tcf12, Tcf3, Tcf7l1, Tcof1, Tgfbr2,
Tgfbrap1, Tmem161a, Tmod3, Tmtc4, Tpk1, Triap1, Trim44, Ttc38, Uba6, Ubxn4, Ugdh, Umad1, Wfikkn2, Wnt5a, Zc4h2, Zdhhc17, Zfand3, Zfp109, Zfp180, Zfp282, Zfp521, Zfp879, Zfp91, Zfp993, Zmym2

Study: GSE126846
